Gene set: BRD-K16189898_CHIR-99021_LNCAP_24_h_10_um
Species: Homo sapiens
Database: Harmonizome dataset LINCS L1000 CMAP Signatures of Differentially Expressed Genes for Small Molecules
Set type: small molecule perturbation
Association: gene-small molecule associations by differential expression of gene following small molecule perturbation
Measurement: gene expression by L1000 assay

Increased expression (34):
- 1060P11.3
- ALCAM (activated leukocyte cell adhesion molecule)
- ARHGEF2 (Rho/Rac guanine nucleotide exchange factor 2)
- CA2 (carbonic anhydrase 2)
- CDC42 (cell division cycle 42)
- CEMIP2 (cell migration inducing hyaluronidase 2)
- CLU (clusterin)
- CYP1B1 (cytochrome P450 family 1 subfamily B member 1)
- DNAJC6 (DnaJ heat shock protein family (Hsp40) member C6)
- DOK5 (docking protein 5)
- EMX2 (empty spiracles homeobox 2)
- FHL1 (four and a half LIM domains 1)
- GRIA2 (glutamate ionotropic receptor AMPA type subunit 2)
- HAPLN1 (hyaluronan and proteoglycan link protein 1)
- HBD (hemoglobin subunit delta)
- ID2 (inhibitor of DNA binding 2)
- IGFBP3 (insulin like growth factor binding protein 3)
- IGLL1 (immunoglobulin lambda like polypeptide 1)
- IL17RB (interleukin 17 receptor B)
- MAP7 (microtubule associated protein 7)
- MFAP5 (microfibril associated protein 5)
- MICALL1 (MICAL like 1)
- NIBAN1 (niban apoptosis regulator 1)
- NR3C1 (nuclear receptor subfamily 3 group C member 1)
- RPL10 (ribosomal protein L10)
- SLC38A1 (solute carrier family 38 member 1)
- SLC7A11 (solute carrier family 7 member 11)
- SLC7A5 (solute carrier family 7 member 5)
- STAG3 (STAG3 cohesin complex component)
- STC2 (stanniocalcin 2)
- SULT1C2 (sulfotransferase family 1C member 2)
- TCL1A (TCL1 family AKT coactivator A)
- TFRC (transferrin receptor)
- TRIB3 (tribbles pseudokinase 3)

Decreased expression (95):
- LPAR6 (lysophosphatidic acid receptor 6)
- CTSZ (cathepsin Z)
- LRRC17 (leucine rich repeat containing 17)
- FOXA1 (forkhead box A1)
- SELENOP (selenoprotein P)
- COL5A2 (collagen type V alpha 2 chain)
- JCHAIN (joining chain of multimeric IgA and IgM)
- IGF1R (insulin like growth factor 1 receptor)
- ACTG2 (actin gamma 2, smooth muscle)
- S100A11 (S100 calcium binding protein A11)
- TFAP2B (transcription factor AP-2 beta)
- S100A9 (S100 calcium binding protein A9)
- CDKN1C (cyclin dependent kinase inhibitor 1C)
- FCGBP (Fc gamma binding protein)
- SMAD3 (SMAD family member 3)
- C7 (complement C7)
- CD9 (CD9 molecule)
- MMP10 (matrix metallopeptidase 10)
- MX2 (MX dynamin like GTPase 2)
- IGFBP2 (insulin like growth factor binding protein 2)
- STEAP1 (STEAP family member 1)
- ANXA1 (annexin A1)
- PRAME (PRAME nuclear receptor transcriptional regulator)
- ERAP2 (endoplasmic reticulum aminopeptidase 2)
- EPHA3 (EPH receptor A3)
- CAV1 (caveolin 1)
- FSTL1 (follistatin like 1)
- ACTA2 (actin alpha 2, smooth muscle)
- G0S2 (G0/G1 switch 2)
- FABP4 (fatty acid binding protein 4)
- ABCA8 (ATP binding cassette subfamily A member 8)
- DHRS9 (dehydrogenase/reductase 9)
- RARRES2 (retinoic acid receptor responder 2)
- TCN1 (transcobalamin 1)
- PLPP1 (phospholipid phosphatase 1)
- RARRES1 (retinoic acid receptor responder 1)
- MGP (matrix Gla protein)
- SCGB2A2 (secretoglobin family 2A member 2)
- SPDEF (SAM pointed domain containing ETS transcription factor)
- TNFAIP2 (TNF alpha induced protein 2)
- CD14 (CD14 molecule)
- FXYD3 (FXYD domain containing ion transport regulator 3)
- OAS1 (2'-5'-oligoadenylate synthetase 1)
- TAGLN (transgelin)
- STON1 (stonin 1)
- CRYBG1 (crystallin beta-gamma domain containing 1)
- TFPI2 (tissue factor pathway inhibitor 2)
- MDK (midkine)
- HPGD (15-hydroxyprostaglandin dehydrogenase)
- CLEC11A (C-type lectin domain containing 11A)
- LTF (lactotransferrin)
- TFF3 (trefoil factor 3)
- AZGP1 (alpha-2-glycoprotein 1, zinc-binding)
- CEACAM5 (CEA cell adhesion molecule 5)
- CD93 (CD93 molecule)
- ALDH1A3 (aldehyde dehydrogenase 1 family member A3)
- RPS11 (ribosomal protein S11)
- TMSB15A (thymosin beta 15A)
- MLPH (melanophilin)
- PTN (pleiotrophin)
- VCAN (versican)
- PRKAR2B (protein kinase cAMP-dependent type II regulatory subunit beta)
- MAL (mal, T cell differentiation protein (MAL blood group))
- HOXC6 (homeobox C6)
- ETV1 (ETS variant transcription factor 1)
- CEACAM6 (CEA cell adhesion molecule 6)
- ACP3 (acid phosphatase 3)
- TNFSF10 (TNF superfamily member 10)
- CALD1 (caldesmon 1)
- KDM5D (lysine demethylase 5D)
- ANXA6 (annexin A6)
- TSPAN4 (tetraspanin 4)
- ERBB2 (erb-b2 receptor tyrosine kinase 2)
- DCN (decorin)
- COL6A1 (collagen type VI alpha 1 chain)
- CEACAM7 (CEA cell adhesion molecule 7)
- SOX4 (SRY-box transcription factor 4)
- EIF1AY (eukaryotic translation initiation factor 1A Y-linked)
- DDX3Y (DEAD-box helicase 3 Y-linked)
- FKBP1B (FKBP prolyl isomerase 1B)
- SORD (sorbitol dehydrogenase)
- DKK3 (dickkopf Wnt signaling pathway inhibitor 3)
- ADH1B (alcohol dehydrogenase 1B (class I), beta polypeptide)
- FOLH1 (folate hydrolase 1)
- BPHL (biphenyl hydrolase like)
- TBC1D4 (TBC1 domain family member 4)
- CCND1 (cyclin D1)
- SFRP1 (secreted frizzled related protein 1)
- BCHE (butyrylcholinesterase)
- FMO2 (flavin containing dimethylaniline monoxygenase 2)
- CXCL3 (C-X-C motif chemokine ligand 3)
- MYO6 (myosin VI)
- TWIST1 (twist family bHLH transcription factor 1)
- SPRY1 (sprouty RTK signaling antagonist 1)
- E2F2 (E2F transcription factor 2)
